# JAK2

Organism: Homo sapiens
Source: Harmonizome dataset LINCS L1000 CMAP CRISPR Knockout Consensus Signatures
Set type: gene perturbation
Association: gene-gene associations by differential expression of gene A following perturbation of gene B
Measurement: gene expression by L1000 assay

Janus kinase 2. This gene product is a protein tyrosine kinase involved in a specific subset of cytokine receptor signaling pathways. It has been found to be constituitively associated with the prolactin receptor and is required for responses to gamma interferon. Mice that do not express an active protein for this gene exhibit embryonic lethality associated with the absence of definitive erythropoiesis. [provided by RefSeq, Jul 2008] (NCBI Entrez Gene Database, 3717)

Increased expression (248):
XIC, HSPB1, MMP1, TIMM22, MT1E, RRAGA, CHAC1, BASP1, POU2AF1, MT1H, TFPI2, HTRA1, MT1X, PLIN2, PTK2B, SLC38A1, PEG10, SCGB2A1, GABRP, MT1G, SUPV3L1, ACAA2, PITX3, CD79A, MT1HL1,
HK2, CTSD, TMEM158, CRABP2, VTCN1, OLFM4, PAX5, AOC1, CHI3L1, CEMIP, MT1F, SMURF2, DEFA4, ZNF91, H1-10, BAMBI, MMP9, SNAI2, ADD3, CLDN3, RND3, NOTCH1, WDR7, RBM34, MZB1,
CD19, MT2A, SCGB1D2, ECM1, S100A8, H2BC5, ADM, NDRG1, CALB1, CCNA2, JCHAIN, P2RX5, BTF3P11, GADD45A, MAGEA3, HMOX1, MYBL1, XYLT1, MARCKS, SERPINA1, MAMLD1, GJA1, BLNK, TNFRSF17, PLEKHM1,
KDM5C, CD79B, TGFB1, MINK1, SWAP70, TMEM176A, ATP2A3, MOK, PRKX, TCL1A, COL9A2, CX3CL1, VPREB3, CDKN2A, KANK1, RGS16, ATP8B1, FOLR1, SCG5, INA, CD9, ZG16, OSBPL10, MUC2, SMAD7,
PLS3, CLCN7, CTNND1, EFHD1, CD44, RFTN1, CXCL13, ZNF580, HOMER3, CDH17, RELB, HMGCS2, IPO13, AURKB, PBLD, SGCE, AMOTL2, SCN3A, STC2, UGT8, GALNT6, KDM6A, EXT1, MS4A1, RGS4,
CD72, NECTIN3, CEACAM7, CYP27B1, MBD2, MAP1LC3B, ASS1, SCPEP1, NDUFS7, PLK1, NEAT1, KRT17, PLXNA1, SPINK1, FZD2, ANGPTL4, HIP1R, CNOT3, SPINK4, VAC14, WNT5B, CD22, IER5, SERPINB2, ACTN4,
DGKZ, SLC39A8, SERPINB5, TPBG, COL6A3, POSTN, XPNPEP1, NFATC4, CLIC3, PALM, SMC1A, PCSK1, NOX1, HSF1, SF3A2, CAMP, SGK1, TSPAN12, KCNK12, RRBP1, HSPA1A, SOCS2, FSD1, CCNG2, SEMA5A,
LGALS4, CRABP1, IGFBP4, PDLIM1, PIGR, RCAN1, ALAS1, CHST2, LEFTY1, DEF8, NCF1C, CLIP2, BMP2, ABHD17A, PXDC1, CA12, CEACAM8, PCSK1N, BCL7A, GRINA, CLASRP, FXYD5, UPP1, NUDT9, BTG1,
CEBPG, GDPD3, CAPG, PRRC2A, SPIB, ZIC1, EN1, ARL4C, HSPA6, DSP, MYB, EXOSC4, PARM1, HSD11B2, GNAS, MAGEA12, DDAH1, ABCA2, SH2B2, MICAL2, TP53I3, TMEM243, REG1A, NPTX1, IRAG2,
TCTA, TENT4A, GSTA1, TCF7L1, ITGB7, NRXN2, SLC5A6, SHB, ARHGAP22, SNX7, VAMP1, FABP1, LRRC19, ARMCX2, TMEM176B, RRAGC, PCK1, AP3D1, SAFB, MAP7, HYOU1, WASL, EDN1

Decreased expression (250):
RPS4Y1, EIF1AY, KDM5D, AKAP8, DDX3Y, HMGCS1, ALDH1A3, LY6D, RGCC, SORBS1, ANOS1, ADO, CD99, CHRDL1, DES, CTSH, CFH, PLN, MYBPC1, SYNM, ALDH3A1, C1S, NIBAN1, CD93, PGC,
MOXD1, ACTG2, ARID4A, CSGALNACT1, SPARCL1, COQ8A, CNPY3, RAPGEF2, ABCC4, PDE4B, GPX3, TSPAN8, STOM, SERPINF1, HOPX, A2M, RAMP1, MYH11, SPP1, AKR1B10, PTGIS, FBLN1, LAMA4, HSPB8, EGR3,
AKAP12, SERPINB6, RARRES1, IFI44L, GPR183, PER2, CLU, WWTR1, MX1, SERPINB9, FIS1, SPRED2, EGR2, TPM2, SYBU, EEF1A2, AHR, HOMER2, VCAN, C1R, MXRA5, RAPSN, SVIL, USP9Y, SPARC,
ITM2A, MLF1, DEGS1, TGM2, BAG2, ASPN, MX2, MSMB, COL15A1, NID1, MOCOS, PMP22, MGP, ZBTB18, XPO7, SIK1, GSTT1, NHS, LAMP2, NIPSNAP2, SELENOW, PCGF2, DHRS3, PER3, NR4A2,
DEFB1, FCGR2A, PER1, ABCG2, TTN, GSTA4, ALDH1A2, PALMD, IRS2, CALML5, BST2, MAF, SLURP1, COL21A1, KIAA0232, NCAPD3, CD14, PCTP, TXLNA, PCSK5, AKR1B1, STAT5B, STAT3, ACACA, F13A1,
TTTY15, MB, MFAP4, MAOB, KLHL23, TFAP2C, NPL, TBL1X, SGMS1, FCGR2B, RAB4A, SFN, SERPINB4, RARRES2, SNX10, CRIP1, NKX3-1, RBBP4, TMEM204, SPRY1, C3, KANK2, CDK6, COL4A5, TAF9B,
LAMC1, DMAC2L, ZSCAN31, OLFM1, ELOVL5, PTGES, BCHE, PTPRZ1, GPC3, SERPINB3, PTN, CES1, FBXO11, TMEM255A, GIMAP4, IMPA2, PGD, YBX3, GFOD3P, ITGB3, RLN1, TPPP3, HAL, TPM3, PDLIM3,
PLAT, ACP3, ASH2L, SFTPB, SACS, MS4A6A, ECI2, ZEB1, ACTA2, PIP, MYH2, PDGFRL, MS4A4A, ATP1A2, METRN, RGS5, LIMCH1, SPON1, RASSF2, LAGE3, AGTPBP1, FADS1, ASPH, FYB1, SELENOP,
COPS7A, TMEM100, CD302, SMPX, ASAP1, GSR, SPON2, DCTN4, TNNC2, FEZ1, CH25H, DMXL1, CD46, LPP, HOXA5, CNN1, WSB2, COL4A6, TMX4, ACSL1, HSD11B1, SHTN1, AOC3, ULK2, FOSL2,
RXYLT1, ENSA, CHEK2, SLIT2, PSMD10, C1QTNF3, MYL1, DPYSL3, COL14A1, TMC5, OAS1, TYRP1, KLK8, CCL13, FCER1A, CEL, GIMAP5, COLEC12, CDH5, KAT7, PLCB1, TGFBI, CD2, APOC2, CSRP3

Link: https://ncbi.nlm.nih.gov/gene/3717
